# Glycyrrhizic acid_A549

Organism: Homo sapiens
Source: Harmonizome dataset Tahoe Therapeutics Tahoe 100M Perturbation Atlas
Set type: drug perturbation
Association: gene-drug perturbation associations by differential expression of gene following drug perturbation
Measurement: gene expression by RNA-seq

Glycyrrhizic acid perturbation in A549 cell line (Tahoe Therapeutics)

Increased expression (100):
NDRG1 PKM SERPINE1 FLNB USP3 PTPRJ PGK1 NUP58 ALDH1A1 POTEF MCL1 RPL4 GBE1 SPAG9 SPTBN1 HELZ ERO1A FLNA BIRC6 MDM2 LDHA EEF2 TNS1 AUTS2 UACA
ZNF292 HSP90AA1 BIRC3 PFKFB3 FA2H ABTB2 EIF4G2 KMT2E ANO6 SHB NRIP1 ANKRD11 C1D SLC41A2 ANXA4 KCNMA1 GPRC5A GNPDA1 GOLGA4 CCNL1 SETD5 SEPTIN7 PTK2 TNIP1 NBAS
EEF1G HDGF VIM WDR43 MSN HNRNPA2B1 LAMA5 MAP1B MSI2 ADAM17 ENO1 SRP54 WAC RAP1B LRPPRC PYGL UBA6 SOD2 LTBP4 PRPF8 OGT MACF1 NAV2 ZFHX3 FAM13A
BTAF1 SUCO CNOT2 MAP2K1 CNOT1 HSPA5 MATR3 PPP1R15B PFN1 TNFRSF10B SFTPA2 NONO GRB10 NGLY1 EEF1A1 RPS17 RAD51B RLF KTN1 FN1 TNFAIP2 RBPJ CA12 USP7 SPDYA

Decreased expression (100):
AKAP12, PHLDB2, MT2A, PDE4D, PAPPA, KYNU, RPS19, MT1X, OSMR, GAPDH, VCL, BASP1, EXT1, PDE10A, TFPI, NCOA7, RNF213, EHBP1, EIF1, CRIM1, PARP14, RHCG, BMAL2, DOCK4, RPL12,
ITGA2, ITGB1, ZBTB20, RRBP1, SMURF2, PITPNC1, RPL23, RIGI, COXFA4L3, RPL26, RPL32, STC1, STAT1, PALM2AKAP2, RPS16, NTN4, SP100, SRGAP1, RPLP0, ZSWIM6, WWC1, IGF1R, THSD4, ARHGAP5, TM4SF1,
ZC3H12C, SH3KBP1, SLC35F3, RSPO3, RPLP1, EPAS1, ARL6IP1, ELL2, BICC1, PMP22, VMP1, DCBLD2, ARHGAP26, CD55, PDLIM5, RAI14, BMERB1, ALCAM, BPTF, GLIS3, PLSCR1, HIF1A, KLF7, YBX3, NF1,
RPLP2, LMO7, EZR, CYP24A1, FOXP1, CSGALNACT1, PNPT1, FNDC3A, NCOA1, ERC2, LRRFIP1, DUSP16, TANC2, KLF6, RBBP6, RPL7, GRAMD1B, ATP2B1, TOP2A, ABLIM1, ABL2, ADAM10, CEP112, PTPN12, RPS24
